Organism: Homo sapiens
Source: Harmonizome dataset Tahoe Therapeutics Tahoe 100M Perturbation Atlas
Set type: drug perturbation
Association: gene-drug perturbation associations by differential expression of gene following drug perturbation
Measurement: gene expression by RNA-seq

Increased expression (100):
- PDE4B (phosphodiesterase 4B)
- PABPC1 (poly(A) binding protein cytoplasmic 1)
- VCL (vinculin)
- RBMS3 (RNA binding motif single stranded interacting protein 3)
- DLG1 (discs large MAGUK scaffold protein 1)
- B3GALT1 (beta-1,3-galactosyltransferase 1)
- PTMA (prothymosin alpha)
- SOX6 (SRY-box transcription factor 6)
- TJP1 (tight junction protein 1)
- INPP4B (inositol polyphosphate-4-phosphatase type II B)
- CPED1 (cadherin like and PC-esterase domain containing 1)
- SBF2 (SET binding factor 2)
- FLNB (filamin B)
- HDAC9 (histone deacetylase 9)
- ENOX1 (ecto-NOX disulfide-thiol exchanger 1)
- NFAT5 (nuclear factor of activated T cells 5)
- EVI5 (ecotropic viral integration site 5)
- LDHA (lactate dehydrogenase A)
- ZEB1 (zinc finger E-box binding homeobox 1)
- CRIM1 (cysteine rich transmembrane BMP regulator 1)
- SAMD4A (sterile alpha motif domain containing 4A)
- FOXP1 (forkhead box P1)
- LPP (LIM domain containing preferred translocation partner in lipoma)
- IBTK (inhibitor of Bruton tyrosine kinase)
- NPAS2 (neuronal PAS domain protein 2)
- LOXL3 (lysyl oxidase like 3)
- NBEA (neurobeachin)
- CACNB4 (calcium voltage-gated channel auxiliary subunit beta 4)
- GAPDH (glyceraldehyde-3-phosphate dehydrogenase)
- MTHFD1L (methylenetetrahydrofolate dehydrogenase (NADP+ dependent) 1 like)
- TMEM65 (transmembrane protein 65)
- NFIA (nuclear factor I A)
- GBE1 (1,4-alpha-glucan branching enzyme 1)
- GNPDA1 (glucosamine-6-phosphate deaminase 1)
- WDR43 (WD repeat domain 43)
- IMMP2L (inner mitochondrial membrane peptidase subunit 2)
- TTC3 (tetratricopeptide repeat domain 3)
- TCF7L2 (transcription factor 7 like 2)
- ADNP (activity dependent neuroprotector homeobox)
- CALM2 (calmodulin 2)
- S100A6 (S100 calcium binding protein A6)
- TGFBR3 (transforming growth factor beta receptor 3)
- CENPF (centromere protein F)
- ADAM10 (ADAM metallopeptidase domain 10)
- EIF4A2 (eukaryotic translation initiation factor 4A2)
- EPS8 (EGFR pathway substrate 8, signaling adaptor)
- SLC7A1 (solute carrier family 7 member 1)
- MBNL1 (muscleblind like splicing regulator 1)
- PDGFC (platelet derived growth factor C)
- RPS6 (ribosomal protein S6)
- NEBL (nebulette)
- EFNA5 (ephrin A5)
- SMYD3 (SET and MYND domain containing 3)
- N4BP2L2 (NEDD4 binding protein 2 like 2)
- NAP1L1 (nucleosome assembly protein 1 like 1)
- CAMK1D (calcium/calmodulin dependent protein kinase ID)
- SEMA3A (semaphorin 3A)
- MYO5A (myosin VA)
- RPLP0 (ribosomal protein lateral stalk subunit P0)
- RHOA (ras homolog family member A)
- FNDC3B (fibronectin type III domain containing 3B)
- NACA (nascent polypeptide associated complex subunit alpha)
- WSB1 (WD repeat and SOCS box containing 1)
- PRPF38B (pre-mRNA processing factor 38B)
- TXNIP (thioredoxin interacting protein)
- NAV2 (neuron navigator 2)
- MKI67 (marker of proliferation Ki-67)
- EEF1A1 (eukaryotic translation elongation factor 1 alpha 1)
- DNAJC5 (DnaJ heat shock protein family (Hsp40) member C5)
- GCNT1 (glucosaminyl (N-acetyl) transferase 1)
- KHDRBS1 (KH RNA binding domain containing, signal transduction associated 1)
- HNRNPA1 (heterogeneous nuclear ribonucleoprotein A1)
- CDC42BPA (CDC42 binding protein kinase alpha)
- HSPD1 (heat shock protein family D (Hsp60) member 1)
- PATJ (PATJ crumbs cell polarity complex component)
- EGFR (epidermal growth factor receptor)
- FNIP1 (folliculin interacting protein 1)
- PICALM (phosphatidylinositol binding clathrin assembly protein)
- UNC13A (unc-13 homolog A)
- FAM114A1 (family with sequence similarity 114 member A1)
- GSE1 (Gse1 coiled-coil protein)
- CDV3 (CDV3 homolog)
- GOLGA4 (golgin A4)
- SEC31A (SEC31 homolog A, COPII component)
- AGAP1 (ArfGAP with GTPase domain, ankyrin repeat and PH domain 1)
- SEPTIN11 (septin 11)
- ANKRD12 (ankyrin repeat domain 12)
- MINDY2 (MINDY lysine 48 deubiquitinase 2)
- DIAPH2 (diaphanous related formin 2)
- FHIT (fragile histidine triad diadenosine triphosphatase)
- ZMYND8 (zinc finger MYND-type containing 8)
- ACTG1 (actin gamma 1)
- MAP3K14 (mitogen-activated protein kinase kinase kinase 14)
- GOLGA2 (golgin A2)
- SPRED1 (sprouty related EVH1 domain containing 1)
- RAB6A (RAB6A, member RAS oncogene family)
- MYL12B (myosin light chain 12B)
- DPYD (dihydropyrimidine dehydrogenase)
- MTR (5-methyltetrahydrofolate-homocysteine methyltransferase)
- MYOF (myoferlin)

Decreased expression (100):
- PDE4D (phosphodiesterase 4D)
- RPS2 (ribosomal protein S2)
- PKM (pyruvate kinase M1/2)
- ITGB1 (integrin subunit beta 1)
- AHNAK (AHNAK nucleoprotein)
- RPL5 (ribosomal protein L5)
- NCKAP1 (NCK associated protein 1)
- NAMPT (nicotinamide phosphoribosyltransferase)
- RPS3 (ribosomal protein S3)
- PPP2R5E (protein phosphatase 2 regulatory subunit B'epsilon)
- RPL38 (ribosomal protein L38)
- TXNRD1 (thioredoxin reductase 1)
- LOC112694756 (uncharaterized LOC112694756)
- RLF (RLF zinc finger)
- IFI16 (interferon gamma inducible protein 16)
- HSPA8 (heat shock protein family A (Hsp70) member 8)
- ERO1A (endoplasmic reticulum oxidoreductase 1 alpha)
- ARL15 (ARF like GTPase 15)
- CNOT2 (CCR4-NOT transcription complex subunit 2)
- ERC2 (ELKS/RAB6-interacting/CAST family member 2)
- BRD10 (bromodomain containing 10)
- USP9Y (ubiquitin specific peptidase 9 Y-linked)
- FAR1 (fatty acyl-CoA reductase 1)
- KDM3A (lysine demethylase 3A)
- PPP2R2A (protein phosphatase 2 regulatory subunit Balpha)
- PLEKHB2 (pleckstrin homology domain containing B2)
- GARS1 (glycyl-tRNA synthetase 1)
- NIPBL (NIPBL cohesin loading factor)
- TFG (trafficking from ER to golgi regulator)
- CAMTA1 (calmodulin binding transcription activator 1)
- ZFAND3 (zinc finger AN1-type containing 3)
- RPL12 (ribosomal protein L12)
- SLC7A11 (solute carrier family 7 member 11)
- HBS1L (HBS1 like translational GTPase)
- PUM2 (pumilio RNA binding family member 2)
- MACROD2 (mono-ADP ribosylhydrolase 2)
- RPS18 (ribosomal protein S18)
- DDX3Y (DEAD-box helicase 3 Y-linked)
- CDC73 (cell division cycle 73)
- TM9SF2 (transmembrane 9 superfamily member 2)
- MATR3 (matrin 3)
- MEF2A (myocyte enhancer factor 2A)
- PTPRK (protein tyrosine phosphatase receptor type K)
- SF3B1 (splicing factor 3b subunit 1)
- PHIP (PHIP subunit of CUL4-Ring ligase complex)
- SMCHD1 (structural maintenance of chromosomes flexible hinge domain containing 1)
- OGA (O-GlcNAcase)
- MALT1 (MALT1 paracaspase)
- RPS12 (ribosomal protein S12)
- U2SURP (U2 snRNP associated SURP domain containing)
- RPS13 (ribosomal protein S13)
- MAPK8 (mitogen-activated protein kinase 8)
- MED13L (mediator complex subunit 13L)
- ZBTB10 (zinc finger and BTB domain containing 10)
- SRP54 (signal recognition particle 54)
- HDAC3 (histone deacetylase 3)
- HSP90AB1 (heat shock protein 90 alpha family class B member 1)
- SF3B2 (splicing factor 3b subunit 2)
- UBA6 (ubiquitin like modifier activating enzyme 6)
- HSP90AA1 (heat shock protein 90 alpha family class A member 1)
- RACK1 (receptor for activated C kinase 1)
- CORO1C (coronin 1C)
- STRN3 (striatin 3)
- RNF24 (ring finger protein 24)
- TRA2B (transformer 2 beta homolog)
- NOP58 (NOP58 ribonucleoprotein)
- H1-4 (H1.4 linker histone, cluster member)
- SMNDC1 (survival motor neuron domain containing 1)
- HSPA5 (heat shock protein family A (Hsp70) member 5)
- RPL28 (ribosomal protein L28)
- NUCKS1 (nuclear casein kinase and cyclin dependent kinase substrate 1)
- RYBP (RING1 and YY1 binding protein)
- GPR75-ASB3 (GPR75-ASB3 readthrough)
- CHD7 (chromodomain helicase DNA binding protein 7)
- SERINC1 (serine incorporator 1)
- GLI2 (GLI family zinc finger 2)
- BTBD9 (BTB domain containing 9)
- TAOK1 (TAO kinase 1)
- CHORDC1 (cysteine and histidine rich domain containing 1)
- FBXO11 (F-box protein 11)
- HBP1 (HMG-box transcription factor 1)
- MAP1LC3B (microtubule associated protein 1 light chain 3 beta)
- TLK1 (tousled like kinase 1)
- FAU (FAU ubiquitin like and ribosomal protein S30 fusion)
- TENT2 (terminal nucleotidyltransferase 2)
- POTEF (POTE ankyrin domain family member F)
- RSRC1 (arginine and serine rich coiled-coil 1)
- PPP4R1 (protein phosphatase 4 regulatory subunit 1)
- S100A9 (S100 calcium binding protein A9)
- HMBOX1 (homeobox containing 1)
- PPP1CB (protein phosphatase 1 catalytic subunit beta)
- TARS1 (threonyl-tRNA synthetase 1)
- IST1 (IST1 factor associated with ESCRT-III)
- EMSY (EMSY transcriptional repressor, BRCA2 interacting)
- ARMH4 (armadillo like helical domain containing 4)
- RBM39 (RNA binding motif protein 39)
- TMEM59 (transmembrane protein 59)
- ACSL3 (acyl-CoA synthetase long chain family member 3)
- ANKIB1 (ankyrin repeat and IBR domain containing 1)
- EZH2 (enhancer of zeste 2 polycomb repressive complex 2 subunit)

Set: Atazanavir (sulfate)_SNU-1
Atazanavir (sulfate) perturbation in SNU-1 cell line (Tahoe Therapeutics)
